Constitutive And Regulated NMDA Receptor Trafficking In HD CHDI117
Homo sapiens, Enrichr library HDSigDB Human 2021

Set type: gene signatures collected for Huntington's disease research
Resource: https://www.hdinhd.org/

Genes (109):
- GRM5 (glutamate metabotropic receptor 5)
- ADCY8 (adenylate cyclase 8)
- SEC24D (SEC24 homolog D, COPII component)
- ADCY9 (adenylate cyclase 9)
- PPP3CA (protein phosphatase 3 catalytic subunit alpha)
- CDK5 (cyclin dependent kinase 5)
- ADCY4 (adenylate cyclase 4)
- SEC24B (SEC24 homolog B, COPII component)
- RACK1 (receptor for activated C kinase 1)
- PPP3CB (protein phosphatase 3 catalytic subunit beta)
- HTT (huntingtin)
- PLCB4 (phospholipase C beta 4)
- ITPR2 (inositol 1,4,5-trisphosphate receptor type 2)
- GPSM2 (G protein signaling modulator 2)
- PRKCB (protein kinase C beta)
- PRKAR1B (protein kinase cAMP-dependent type I regulatory subunit beta)
- CSNK2A3 (casein kinase 2 alpha 3)
- GNAI3 (G protein subunit alpha i3)
- SEC24C (SEC24 homolog C, COPII component)
- ITPR1 (inositol 1,4,5-trisphosphate receptor type 1)
- ADCY5 (adenylate cyclase 5)
- PRKD3 (protein kinase D3)
- KIF17 (kinesin family member 17)
- VAMP2 (vesicle associated membrane protein 2)
- CAMK2G (calcium/calmodulin dependent protein kinase II gamma)
- ADCY6 (adenylate cyclase 6)
- CSNK2A1 (casein kinase 2 alpha 1)
- LIN7A (lin-7 cell polarity scaffold A)
- SEC23A (SEC23 homolog A, COPII component)
- PRKD1 (protein kinase D1)
- AP2M1 (adaptor related protein complex 2 subunit mu 1)
- AP2A2 (adaptor related protein complex 2 subunit alpha 2)
- LIN7C (lin-7 cell polarity scaffold C)
- DRD1 (dopamine receptor D1)
- EXOC4 (exocyst complex component 4)
- PLCB3 (phospholipase C beta 3)
- PRKD2 (protein kinase D2)
- GNAQ (G protein subunit alpha q)
- PRKAR2B (protein kinase cAMP-dependent type II regulatory subunit beta)
- GRIN2C (glutamate ionotropic receptor NMDA type subunit 2C)
- FYN (FYN proto-oncogene, Src family tyrosine kinase)
- GNAS (GNAS complex locus)
- PRKAR1A (protein kinase cAMP-dependent type I regulatory subunit alpha)
- PPP1CB (protein phosphatase 1 catalytic subunit beta)
- CDK5R1 (cyclin dependent kinase 5 regulatory subunit 1)
- GRIN2D (glutamate ionotropic receptor NMDA type subunit 2D)
- ADCYAP1R1 (ADCYAP receptor type I)
- ADCYAP1 (adenylate cyclase activating polypeptide 1)
- PRKCQ (protein kinase C theta)
- CAMK2D (calcium/calmodulin dependent protein kinase II delta)
- PRKCI (protein kinase C iota)
- CASK (calcium/calmodulin dependent serine protein kinase)
- GRIN2B (glutamate ionotropic receptor NMDA type subunit 2B)
- PLCB1 (phospholipase C beta 1)
- ITPR3 (inositol 1,4,5-trisphosphate receptor type 3)
- PPP3CC (protein phosphatase 3 catalytic subunit gamma)
- SEC31A (SEC31 homolog A, COPII component)
- ADCY7 (adenylate cyclase 7)
- PPP1R1B (protein phosphatase 1 regulatory inhibitor subunit 1B)
- PLCB2 (phospholipase C beta 2)
- GNAO1 (G protein subunit alpha o1)
- SEC23B (SEC23 homolog B, COPII component)
- PTK2B (protein tyrosine kinase 2 beta)
- SAR1B (secretion associated Ras related GTPase 1B)
- SEC13 (SEC13 homolog, nuclear pore and COPII component)
- GNAI2 (G protein subunit alpha i2)
- PRKCD (protein kinase C delta)
- DLG2 (discs large MAGUK scaffold protein 2)
- AP2B1 (adaptor related protein complex 2 subunit beta 1)
- PPP1CA (protein phosphatase 1 catalytic subunit alpha)
- STX1A (syntaxin 1A)
- SEC24A (SEC24 homolog A, COPII component)
- DLG1 (discs large MAGUK scaffold protein 1)
- GNAZ (G protein subunit alpha z)
- AP2A1 (adaptor related protein complex 2 subunit alpha 1)
- CALM1 (calmodulin 1)
- PRKCZ (protein kinase C zeta)
- PRKCG (protein kinase C gamma)
- PRKCH (protein kinase C eta)
- SEC31B (SEC31 homolog B, COPII component)
- PTPN5 (protein tyrosine phosphatase non-receptor type 5)
- ADCY2 (adenylate cyclase 2)
- CAMK2A (calcium/calmodulin dependent protein kinase II alpha)
- ADCY1 (adenylate cyclase 1)
- PRKACB (protein kinase cAMP-activated catalytic subunit beta)
- PRKACA (protein kinase cAMP-activated catalytic subunit alpha)
- PRKAR2A (protein kinase cAMP-dependent type II regulatory subunit alpha)
- SNAP25 (synaptosome associated protein 25)
- APBA1 (amyloid beta precursor protein binding family A member 1)
- GNAI1 (G protein subunit alpha i1)
- PRKCA (protein kinase C alpha)
- CSNK2A2 (casein kinase 2 alpha 2)
- CAPNS1 (calpain small subunit 1)
- CALM3 (calmodulin 3)
- SAR1A (secretion associated Ras related GTPase 1A)
- PRKCE (protein kinase C epsilon)
- CAMK2B (calcium/calmodulin dependent protein kinase II beta)
- LIN7B (lin-7 cell polarity scaffold B)
- CAPN1 (calpain 1)
- MIB2 (MIB E3 ubiquitin protein ligase 2)
- GRIN2A (glutamate ionotropic receptor NMDA type subunit 2A)
- AP2S1 (adaptor related protein complex 2 subunit sigma 1)
- DLG3 (discs large MAGUK scaffold protein 3)
- PPP1CC (protein phosphatase 1 catalytic subunit gamma)
- GRIN1 (glutamate ionotropic receptor NMDA type subunit 1)
- CALM2 (calmodulin 2)
- ADCY3 (adenylate cyclase 3)
- SRC (SRC proto-oncogene, non-receptor tyrosine kinase)
- DLG4 (discs large MAGUK scaffold protein 4)
